Organism: Homo sapiens
Source: Harmonizome dataset LINCS L1000 CMAP Signatures of Differentially Expressed Genes for Small Molecules
Set type: small molecule perturbation
Association: gene-small molecule associations by differential expression of gene following small molecule perturbation
Measurement: gene expression by L1000 assay

Increased expression (60):
FTH1, TIMP2, DENND1B, TRIB2, 1060P11.3, LCN2, CAV2, STON1, HERPUD1, EREG, DIXDC1, MEIS2, EIF5A, HDAC9, VTCN1, SAT1, MTMR11, RCBTB2, STAR, FZD1, ANXA10, RASSF2, ENTREP1, TMEM158, TPM2,
DTX4, CCL5, GABRP, AK4, CADM1, S100A9, S100A8, KCNMB1, IPO13, FXYD6, MAPT, LPAR6, FBXL12, VNN1, CES1, FCER1G, SLC24A3, TRPS1, SOX2, CASP1, WNT5A, GLUL, KRT4, NIBAN1, HOMER2,
TRIM2, RTN1, HSD17B6, HBB, ADAM9, CDC42EP3, IDO1, MATN2, MDFIC, DPYSL3

Decreased expression (41):
- RPS27L (ribosomal protein S27 like)
- CXCL13 (C-X-C motif chemokine ligand 13)
- TCF4 (transcription factor 4)
- MAGEA3 (MAGE family member A3)
- TACC3 (transforming acidic coiled-coil containing protein 3)
- PKN2 (protein kinase N2)
- TENT5A (terminal nucleotidyltransferase 5A)
- SERPINI1 (serpin family I member 1)
- STOM (stomatin)
- TRAPPC3 (trafficking protein particle complex subunit 3)
- RAD23B (RAD23 nucleotide excision repair protein B)
- COCH (cochlin)
- CHAC1 (ChaC glutathione specific gamma-glutamylcyclotransferase 1)
- LUC7L3 (LUC7 like 3 pre-mRNA splicing factor)
- MAGEA6 (MAGE family member A6)
- PCOLCE (procollagen C-endopeptidase enhancer)
- GRWD1 (glutamate rich WD repeat containing 1)
- TSPAN3 (tetraspanin 3)
- GPC3 (glypican 3)
- NUP62 (nucleoporin 62)
- AQP3 (aquaporin 3 (Gill blood group))
- BTBD3 (BTB domain containing 3)
- STC2 (stanniocalcin 2)
- UBE2S (ubiquitin conjugating enzyme E2 S)
- ECI2 (enoyl-CoA delta isomerase 2)
- CCNA2 (cyclin A2)
- KIF20A (kinesin family member 20A)
- FASTKD5 (FASTK mitochondrial RNA regulator 5)
- MAT2A (methionine adenosyltransferase 2A)
- TGFBI (transforming growth factor beta induced)
- CD24 (CD24 molecule)
- CDC42 (cell division cycle 42)
- ARL6IP5 (ARF like GTPase 6 interacting protein 5)
- LAPTM4B (lysosomal protein transmembrane 4 beta)
- NEDD4L (NEDD4 like E3 ubiquitin protein ligase)
- SELENOP (selenoprotein P)
- PTP4A1 (protein tyrosine phosphatase 4A1)
- FABP5 (fatty acid binding protein 5)
- CD59 (CD59 molecule (CD59 blood group))
- CD99 (CD99 molecule (Xg blood group))
- SPATS2L (spermatogenesis associated serine rich 2 like)

Set: BRD-K74155249_-666_HEPG2_6.0_h_10.0_um
